# Methylthiouracil_NCI-H460

Organism: Homo sapiens
Source: Harmonizome dataset Tahoe Therapeutics Tahoe 100M Perturbation Atlas
Set type: drug perturbation
Association: gene-drug perturbation associations by differential expression of gene following drug perturbation
Measurement: gene expression by RNA-seq

Methylthiouracil perturbation in NCI-H460 cell line (Tahoe Therapeutics)

Increased expression (100):
CDH11, KYNU, PDE10A, TRIO, EFNA5, DST, SAMD4A, NAMPT, MYOF, GDA, MDM2, HSPA5, LIMCH1, SRGAP1, ASPH, COL8A1, PDLIM5, GBE1, SLC38A2, PM20D1, ABL2, GAPDH, ELL2, HERC4, CRIM1,
HSP90B1, COL5A2, IGFBP3, PABPC1, EPB41L3, AGTPBP1, CD109, ZEB2, NEK7, CTIF, TXNRD1, FNDC3B, VCL, EEF2, PTEN, TGFBR1, GPRC5A, SLC7A11, SMOC1, RASSF8, TBXT, FTH1, LAMA1, ZC3HAV1, COL4A6,
PLEKHA5, SPTBN1, COPA, PLCB4, ARIH1, HDAC4, CANX, HUWE1, ERO1A, EEF1A1, RBM39, ZSWIM6, COL4A5, CXCL8, CSGALNACT1, MON2, PCBP2, ATAD1, ENAH, PALLD, SMAD2, RAPGEF2, HDLBP, SMYD3, PBX1,
INTS6, MCTP1, ERRFI1, CNOT1, RTN4, CALR, TRA2A, EXT1, MBD5, SFPQ, CTSC, PUM2, KDM6A, P4HB, NFX1, RBMS3, WDR43, MFF, ANKRD17, MARCHF1, NBAS, MAN2A1, TRIP12, NR4A3, GALNT2

Decreased expression (100):
- CD55 (CD55 molecule (Cromer blood group))
- FN1 (fibronectin 1)
- VIM (vimentin)
- TPT1 (tumor protein, translationally-controlled 1)
- DPP10 (dipeptidyl peptidase like 10)
- PDE3A (phosphodiesterase 3A)
- TMSB10 (thymosin beta 10)
- NALF1 (NALCN channel auxiliary factor 1)
- CYP1B1 (cytochrome P450 family 1 subfamily B member 1)
- RPLP1 (ribosomal protein lateral stalk subunit P1)
- PTMA (prothymosin alpha)
- HSP90AA1 (heat shock protein 90 alpha family class A member 1)
- CTSL (cathepsin L)
- RPS6 (ribosomal protein S6)
- CDH13 (cadherin 13)
- RPL37A (ribosomal protein L37a)
- RPL31 (ribosomal protein L31)
- RPS3 (ribosomal protein S3)
- PITPNC1 (phosphatidylinositol transfer protein cytoplasmic 1)
- PTPN12 (protein tyrosine phosphatase non-receptor type 12)
- RPS8 (ribosomal protein S8)
- SOX4 (SRY-box transcription factor 4)
- RPS24 (ribosomal protein S24)
- ITGA2 (integrin subunit alpha 2)
- RPL35A (ribosomal protein L35a)
- STC1 (stanniocalcin 1)
- RPL26 (ribosomal protein L26)
- RPL38 (ribosomal protein L38)
- LSAMP (limbic system associated membrane protein)
- RPS27A (ribosomal protein S27a)
- RPS19 (ribosomal protein S19)
- ENO1 (enolase 1)
- RPL36A (ribosomal protein L36a)
- RPS29 (ribosomal protein S29)
- RPS12 (ribosomal protein S12)
- NRCAM (neuronal cell adhesion molecule)
- S100A6 (S100 calcium binding protein A6)
- ADARB2 (adenosine deaminase RNA specific B2 (inactive))
- NCKAP5 (NCK associated protein 5)
- IFIH1 (interferon induced with helicase C domain 1)
- ESM1 (endothelial cell specific molecule 1)
- RPL34 (ribosomal protein L34)
- FTL (ferritin light chain)
- PCDH9 (protocadherin 9)
- SEMA3A (semaphorin 3A)
- RPS27 (ribosomal protein S27)
- LRRFIP1 (LRR binding FLII interacting protein 1)
- RPLP2 (ribosomal protein lateral stalk subunit P2)
- CCDC68 (coiled-coil domain containing 68)
- UNC5D (unc-5 netrin receptor D)
- RPLP0 (ribosomal protein lateral stalk subunit P0)
- RPL7A (ribosomal protein L7a)
- RPL9 (ribosomal protein L9)
- HLA-B (major histocompatibility complex, class I, B)
- RPS25 (ribosomal protein S25)
- RPS21 (ribosomal protein S21)
- RPS16 (ribosomal protein S16)
- RPL11 (ribosomal protein L11)
- WARS1 (tryptophanyl-tRNA synthetase 1)
- THSD4 (thrombospondin type 1 domain containing 4)
- DHRSX (dehydrogenase/reductase X-linked)
- SEMA3D (semaphorin 3D)
- IER3 (immediate early response 3)
- MT2A (metallothionein 2A)
- SLC16A6 (solute carrier family 16 member 6)
- AGAP1 (ArfGAP with GTPase domain, ankyrin repeat and PH domain 1)
- PLAUR (plasminogen activator, urokinase receptor)
- BTG1 (BTG anti-proliferation factor 1)
- RPL19 (ribosomal protein L19)
- RPL36 (ribosomal protein L36)
- PRSS23 (serine protease 23)
- ZMYND8 (zinc finger MYND-type containing 8)
- RPS23 (ribosomal protein S23)
- TENM3 (teneurin transmembrane protein 3)
- RPS13 (ribosomal protein S13)
- S100A10 (S100 calcium binding protein A10)
- SLK (STE20 like kinase)
- TTC28 (tetratricopeptide repeat domain 28)
- HLA-A (major histocompatibility complex, class I, A)
- RPS14 (ribosomal protein S14)
- RPL37 (ribosomal protein L37)
- PYGL (glycogen phosphorylase L)
- TMSB4X (thymosin beta 4 X-linked)
- RPL12 (ribosomal protein L12)
- KTN1 (kinectin 1)
- RPS17 (ribosomal protein S17)
- TENM2 (teneurin transmembrane protein 2)
- MAP7 (microtubule associated protein 7)
- FOXC1 (forkhead box C1)
- CLMP (CXADR like cell adhesion molecule)
- BZW1 (basic leucine zipper and W2 domains 1)
- TFPI2 (tissue factor pathway inhibitor 2)
- ATRX (ATRX chromatin remodeler)
- SOX6 (SRY-box transcription factor 6)
- RAI14 (retinoic acid induced 14)
- SQSTM1 (sequestosome 1)
- PTPRM (protein tyrosine phosphatase receptor type M)
- TIMP1 (TIMP metallopeptidase inhibitor 1)
- LMNA (lamin A/C)
- SLC25A37 (solute carrier family 25 member 37)
